# methylprednisolone 6741 rat GSE490 sample 3658

Organism: Rattus norvegicus
Source: Enrichr library Drug Perturbations from GEO
Set type: genes differentially expressed after treatment with a drug or compound
Resource: http://www.ncbi.nlm.nih.gov/geo/

Up-regulated or higher (293):
Acadm Actb Actn2 Ak1 Ak3 Akr1a1 Akt1 Aldh1a1 Aldh7a1 Ampd1 Anapc16 Aoc3 Ap4s1 Arf5 Arfgap2 Asb2 Asnsd1 Atp1a2 Atp2a1 Atp2a2 Atp5pf Atp6v0c Bag6 Becn1 Bin1
Btg1 Ca3 Cacng1 Calm1 Calm3 Capn1 Capns1 Cat Cbx1 Ccdc124 Ccng1 Cdc37 Cebpb Cebpd Cish Ckmt2 Clta Clu Cmc2 Cnbp Coa5 Col15a1 Col3a1 Colq Copz1
Cox4i1 Cox5b Cox6a2 Cox8a Cpsf4 Mcpt1 Crip2 Cs Csf2rb Csnk1a1 Csnk2b Ctrc Cxcl1 Cxcl10 Cxcl14 Cyb5r1 Cyp4f6 Dars1 Dcaf11 Dcaf6 Ddr1 Ddx3x Dlat Dnaja2 Dusp6
Dynlrb1 Eef2k Efna1 Eif4a2 Etfdh Fabp6 Fau Fbp2 Fh Fhip2b Flot1 Flot2 Foxe3 Gaa Gapdh Gja4 Gmpr Gnas Gpd1 Gpt Gpx3 Gpx4 Gstm7 Gtf3c1 H19
Hadhb HBA1 Hdlbp Higd2a Hmox1 Hnrnpab Hnrnpk Hp Hras Hyal2 Idh2 Ifitm3 Igf2 Igfbp3 Irf1 Itm2b Jph2 Jtb Junb Kcnc4 Klf9 Larp1b Ldha Litaf Hbbl1
Rps24l7 LOC100364212 LOC100365106 Ndufs6 LOC686765 Rpl32l3 Cox6b1 Lpl Map2k1 Map2k2 Mapk14 Mapk3 Mapk6 Mapkapk3 Mdh1 Mdh2 Me1 Mef2d Mfge8 Mgp Mgst3 Morf4l2 mt-Co2 mt-Nd2 Mt1a
Mt2 Mtarc2 Muc17 Mxi1 Myl11 Mylk2 Napa Ndufa3 Ndufa5 Ndufa6 Ndufa9 Ndufb10 Ndufb2 Ndufb4 Ndufb9 Ndufc1 Ndufs1 Ndufs4 Ndufs7 Ndufv2 Nek7 Neu2 Nfkbia Ngfr Nsfl1c
Oaz1 Pabpc4 Pcolce Pde4b Pdha1 Pdhb Pdk2 Pfkfb3 Pfkm Pgam2 Phkg1 Picalm Pik3ip1 Pja2 Pkia Pkm Plau Plekhm2 Plpp1 Pnrc1 Pomp Ppm1a Ppp1cb Ppp1r1a Ppp2r5a
Ppt2 Prmt1 Psap Psmb2 Psmd11 Psme1 Psme2 Ptp4a2 Pvalb Pxn Rab10 Rab11fip3 Rack1 Ralgds Rbbp7 Timm29 Dglucy Rhob Rhoc Rhoj Rpl10 Rpl17-ps1 Rpl22 Rpl28 Rpl29
Rpl36 Rpl3l Rplp0 Rplp2 Rpn2 Rps14 Rps15a Rps16 Rps17 Rps3 Rps8 Rps9 Rrad Rxrg S100a8 Sdc4 Sem1 Sgk1 Slc16a3 Slc25a17 Slc25a4 Slc27a2 Slc37a4 Slc3a2 Slc41a3
SLCO1A2 Snrnp70 Snrpn Socs3 Sod1 Sod2 Sod3 Sqstm1 Strap Sub1 Svil Taf10 Tcp11l2 Tef Tnfrsf21 Tnnc2 Tnni2 Tom1l2 Tpi1 Tpm1 Trappc6b Tufm Txnip Txnrd1 Uba52
Ubb Ubc Ube2a Ube2b Ube2g2 Ube2j2 Ucp3 Uqcr11 Uqcrfs1 Urgcp Vcp Vdac1 Vps4a Xpo7 Zfp36 Zfp36l1 Zfp580 Zfp496

Down-regulated or lower (307):
Tmem259, Rpl9, Hspb6, Atp5f1e, Prdx3, Acta1, B2m, Azin1, Cited2, Rps7, Psme4, Tmem59, Park7, Churc1, Pdlim3, Ctsl, Cpe, Dbp, Eno1, Psmc4, Hspa1a, Anxa5, Psmc2, Rpl10a, Rps25,
LOC687048, Rpl24, Tmsb4x, Snrpel1, mt-Nd4, Acaa2, LOC361942, Col1a2, Fxyd1, Rpl23, Rps5, Ndrg2, Uqcc2, Tnnt3, Fth1, Rps21, Atf3, Atp6v1f, Cavin3, Col5a2, Micos13, Myl12b, Rps12, Pnrc2, Raf1,
Chordc1, Ap2m1, Ldhb, Serbp1, Rpl26, Atp5pb, Sirt2, Myf6, Arf4, Tnni1, Ywhab, Tfrc, Serpinh1, Actc1, Lgals1, ZH16, Rpl12l2, Lamtor1, Rnf130, Capn3, Myh1, Masp1, Lyz2, Myl2, LOC100363434,
Mims1, P4ha1, Trim54, Calm2, Myl3, Arf1, Aldoa, Chrna1, C1qbp, Rps2, Selenop, Cd24, Csde1, Ddit3, Phb2, Des, Fos, Suclg1, Nme2, C1qb, G0s2, Eef2, Rpl8, RGD1562409, LOC100361259,
Atp5f1a, C1s, Decr1, Rabac1, Tuba4a, Eef1a1, Cd59b, Myl4, Cd81, Asph, Atp5f1b, Sparcl1, Neb, Cav1, Ctss, Rpl19, Hspa9, mt-Co3, Sec62, Atp5f1c, mt-Nd5, Eef1g, Thbs4, Egr1, HNRNPA3-PS1,
Prdx2, Pygm, Cox8b, Psmc5, Emp1, Rps18, Sdhaf2, Casq1, Hspb1, LOC100366233, Rap1b, Rps4x, Lum, Tecr, Ptma, Zfp106, Anapc5, Glul, Tomm20, RT1-CE12, Gng5, Tmed2, Actg1, Use1, Pf4,
Jun, Cdk4, Slc25a3, S100a4, Mybpc2, Map1lc3b, Timm23, mt-Co1, Myh6, Cycs, Ywhae, LOC499355, Ldb3, Myh3, Nr1d2, LOC501503, Pmpcb, Grina, Rps29, Gabarapl2, Rpl23a-ps20, Atp5po, Stmp1, Rps27l, Tuba1b,
Rps27a, Apoe, Fabp4, Ybx3, Mybpc1, Mrfap1, Tmbim6, Rpl4, Ftl1, Myh2, Psmc1, Hspa1b, Nr4a1, Rpl35, Rpl27, Timp2, Nrarp, Rpl31, Tpt1, Sparc, Ppp2r1a, Myl6b, Klk1, Rpl30, Tuba1a,
Idh3g, Rpl14, Rpl18, Btf3l4, Rab12, Eef1a2, Ndufc2, S100a10, RT1-A, Dynll1, Higd1a, Pgm1, Klhl41, Serinc1, Gpc1, Rpl15, Rpl12, Atp5mc1, Psmd2, Nexn, Ankrd1, Vim, Crp, Rpl19l4, Mpc1,
Ifitm10, Rpl27a, Rps26, LOC100362049, Echs1, Atp5f1d, Csrp3, Atp5mc2, Dcn, Sec61b, Tuba1c, Rpl5, LOC100362110, Foxn3, H2az1, Timm17a, Myh8, Myh7, Lmna, Tspan3, Ckm, Rpl18a, Txn2, Rps11, mt-Atp6,
Ctsb, Smpx, Col1a1, Myl1, Ppp6c, Pebp1, Flnc, Sdha, Cacna2d1, Eif4g2, Myl12a, Nnt, Nudt4, Postn, Rps19, Hspa8, mt-Nd1, Capza2, Cox5a, Myadm, Emb, C4b, Hspd1, Anxa1, Rpl13a,
Cryab, Cd63, Rpl8l1, Rpsa, Bhlhe41, Gpx1, Rpl21, Cltc, Hnrnpu, Fmc1, Nedd4, Ptp4a1, Ywhah, Rps6, Ndufb3, Tmsb10, Cst3, Tcn2, Kyat1, Atp1b1, Atp6v1d, Cd36l1, Cbfb, Gsta1, LOC257642,
Fis1, Bsg, Ahnak, Gdi2, Pgk1, Tubb5, Gsto1

Study: GSE490
